BRD-K31912990_-666_HEPG2_6.0_h_10.0_um
Homo sapiens, Harmonizome dataset LINCS L1000 CMAP Signatures of Differentially Expressed Genes for Small Molecules

Set type: small molecule perturbation
Association: gene-small molecule associations by differential expression of gene following small molecule perturbation
Measurement: gene expression by L1000 assay

Increased expression (122):
1060P11.3, ACSL3, ALDH1A3, AP1S1, APOD, AREG, ARHGEF2, ARPP19, ASNS, ATF3, ATF4, ATP2B1, BCAT1, BHLHE40, C4BPA, CCL20, CCN2, CD55, CHIC2, CRISPLD2, CXCL8, CXCR4, CYP1B1, CYP2E1, CYP51A1,
DDIT3, DDIT4, DEPP1, DNAJB9, DNAJC10, DUSP1, DUSP5, EGR1, EGR2, EGR3, ELOVL5, EMP1, EOLA2, EREG, F3, FADS1, FAM171A1, FNDC3B, FOSB, FOSL1, FOSL2, FOXO3, FTH1, GABPB1, GABRP,
GADD45B, GARS1, GFPT1, GOLT1B, GPRC5A, GRB10, H1-0, HBEGF, HERPUD1, HMGCR, HMGCS1, HMOX1, HOXB2, HSPA13, IER3, IFRD1, IL6ST, IL7R, IRS2, ISG20, ITCH, KCTD5, KRT7, KYNU, LDLR,
LGALS8, LIF, LMO4, MAFF, MAP1B, MAP1LC3B, MCL1, MGLL, MSLN, MTHFD2, NPC1, NQO1, NR4A1, NR4A2, P4HTM, PEG3, PHLDA2, PLAT, PLAUR, PLOD2, PMEPA1, PSME4, PTX3, RIOK3, RND3,
SCGB1A1, SEL1L, SERPINE1, SFRP4, SFTPB, SIK1, SLC16A3, SLC7A1, SLC7A11, SMAD3, SMURF1, SQSTM1, SRC, TAF1D, TBL1X, TBL2, TGM2, THBS1, TNIP1, TXNRD1, WIPI1, YARS1

Decreased expression (54):
- ACAA2 (acetyl-CoA acyltransferase 2)
- ACTG2 (actin gamma 2, smooth muscle)
- ADA (adenosine deaminase)
- ADD3 (adducin 3)
- ADIRF (adipogenesis regulatory factor)
- B3GNT1
- C6orf62 (chromosome 6 open reading frame 62)
- CCNF (cyclin F)
- CDC7 (cell division cycle 7)
- CDH1 (cadherin 1)
- CDKN2C (cyclin dependent kinase inhibitor 2C)
- CEACAM6 (CEA cell adhesion molecule 6)
- CFB (complement factor B)
- COG2 (component of oligomeric golgi complex 2)
- COX11 (cytochrome c oxidase copper chaperone COX11)
- CRYBG1 (crystallin beta-gamma domain containing 1)
- CXCL12 (C-X-C motif chemokine ligand 12)
- CYTL1 (cytokine like 1)
- DSG2 (desmoglein 2)
- FAM162A (family with sequence similarity 162 member A)
- FZD4 (frizzled class receptor 4)
- GALNT11 (polypeptide N-acetylgalactosaminyltransferase 11)
- GJA1 (gap junction protein alpha 1)
- GNA15 (G protein subunit alpha 15)
- GPI (glucose-6-phosphate isomerase)
- H3-3B (H3.3 histone B)
- HLTF (helicase like transcription factor)
- HSPA1A (heat shock protein family A (Hsp70) member 1A)
- IFITM1 (interferon induced transmembrane protein 1)
- IL17RB (interleukin 17 receptor B)
- KCNJ16 (potassium inwardly rectifying channel subfamily J member 16)
- KIF20A (kinesin family member 20A)
- KIF2C (kinesin family member 2C)
- MAGEA3 (MAGE family member A3)
- MAN1A1 (mannosidase alpha class 1A member 1)
- MXRA7 (matrix remodeling associated 7)
- PGAM1 (phosphoglycerate mutase 1)
- PPP1R3C (protein phosphatase 1 regulatory subunit 3C)
- PROM1 (prominin 1)
- PRUNE2 (prune homolog 2 with BCH domain)
- PSIP1 (PC4 and SRSF1 interacting protein 1)
- PSMB8 (proteasome 20S subunit beta 8)
- PXDN (peroxidasin)
- PXMP2 (peroxisomal membrane protein 2)
- RGS5 (regulator of G protein signaling 5)
- RHOBTB3 (Rho related BTB domain containing 3)
- RNF128 (ring finger protein 128)
- RXRA (retinoid X receptor alpha)
- S100A8 (S100 calcium binding protein A8)
- SET (SET nuclear proto-oncogene)
- SLC1A1 (solute carrier family 1 member 1)
- TCFL5 (transcription factor like 5)
- TRAPPC3 (trafficking protein particle complex subunit 3)
- TSPAN12 (tetraspanin 12)
